# Benzbromarone

Organism: Homo sapiens
Source: Enrichr library Proteomics Drug Atlas 2023
Set type: proteins whose abundance changes after treatment with a compound
Resource: https://www.nature.com/articles/s41587-022-01539-0

Up-regulated or higher (144):
ANKRD12, ANKRD2, ANKS3, ARMC7, ATP6V1F, AZGP1, B2M, BARD1, BBS7, BCAS2, BDP1, BNIP2, BPHL, CABLES1, CALM2, CAMK1, CAND2, CAV1, CCDC15, CCDC170, CCHCR1, CENPL, CEP295, CETN1, CHCHD4,
CHSY3, CLTCL1, CLU, COL17A1, CORO1A, COX18, CPA4, CPAP, CRPPA, DCDC1, DEPDC1B, DNAAF2, DOHH, DST, DTWD2, ENO1, F3, FAM161A, FBRSL1, FBXL14, FBXO41, FBXW4, FOXC1, GJC1, GLI2,
GPN3, GRAMD2A, HAUS1, HAUS7, HNRNPU, HSPA8, HYLS1, IFRD1, ITGB8, KDM5D, KIAA0825, KLHL23, LCP1, LRFN1, LYRM7, LZTS1, MAPKAPK5, MCFD2, MCOLN1, MCOLN3, MEGF6, MEX3C, MRC2, MSLN, MYCBP,
MYL6, NADK, NAIF1, NCBP1, NDOR1, NFE2L3, NHS, NNT, NOP16, NUCB2, NUP37, OIP5, PACRGL, PAFAH1B2, PAG1, PALB2, PCLO, PER2, PFKFB1, PHF20, PIP, PIWIL2, PKHD1, PLAAT3, POLR2I,
PPHLN1, PPP1R3D, PPP2R3C, PPP2R5B, PRR3, RGN, RGS19, RPE, RPLP1, S100A2, SLC16A3, SLC20A1, SNIP1, SPC24, STAB1, TACC2, TANC2, TBC1D2, TBC1D31, TESC, TIMP2, TMEM248, TMEM64, TMSB10, TNNC2,
TNS1, TOB1, TRIP10, TTPA, TYW2, UCHL5, VIM, WDR7, WWC3, YBX3, YY1AP1, ZFAND2A, ZFAND3, ZFYVE1, ZNF250, ZNF444, ZNF57, ZNF672, ZNF729

Down-regulated or lower (147):
ABTB1, ADSS1, AGFG2, ALG6, AMMECR1, AMMECR1L, ANKRD10, AP1S1, APPL2, ARL2BP, ARL8A, ASAH1, ATP5PD, AUP1, B3GNT2, BBS9, BDH1, BLOC1S3, BTBD3, C7, CBR3, CEP72, CHTF8, CLIP4, CORO2B,
CSNK1G3, CTU1, CUEDC1, DNAJC6, DNM1L, DPYSL3, DUT, ELP6, EXTL2, FAAH, FAM20C, FEZ2, FGB, FGF19, FGFR1, FGGY, GALNS, GGPS1, GMPPB, GOLPH3, GPAM, GPN3, GXYLT1, HACD2, HBA1,
HMCN1, HNRNPA3, HRAS, IQCJ-SCHIP1, KDELR1, KDF1, LRR1, LRRC28, LRRC41, MAST1, MOCS1, MPZL2, MRE11, MRPS18C, MSI1, MZT2B, NAAA, NCOR1, NR4A1, NUDT18, OTULINL, PACC1, PAPOLA, PCBD1, PEX16,
PHLDA2, PIK3R1, PIP5K1A, PRAG1, PRKACA, PROCR, PROM1, PTP4A2, RAB2A, RAC1, RAC3, RBKS, RELCH, RHBDF1, RHOB, RPL10L, RTN2, SAP18, SEPTIN8, SERPINI1, SGCB, SGMS2, SGSH, SGSM3, SHKBP1,
SIVA1, SLC12A5, SLC19A2, SLC1A1, SLC30A5, SLC35B2, SLC9A1, SNX13, SPPL2A, SPPL2B, SRD5A3, STEAP2, SYT17, TAF4B, TBC1D32, TEC, TECR, TFDP2, TIA1, TMEM11, TMEM14C, TMEM184C, TMEM231, TNFRSF6B, TRAM1,
TRIM9, TSPAN3, TTC7A, TXNDC17, UBE2F, USP12, USP20, USP43, USP53, VPS51, WASF3, YIF1A, ZBED5, ZBED6, ZC3H4, ZCRB1, ZKSCAN2, ZNF264, ZNF354A, ZNF503, ZNF658, ZNF92
